# CPC006 A673 6H-BRD-A36630025-0.35

Organism: Homo sapiens
Source: Enrichr library LINCS L1000 Chem Pert
Set type: genes differentially expressed after treatment with a drug or compound
Resource: https://clue.io/

Up-regulated or higher (150):
- ABCC6 (ATP binding cassette subfamily C member 6)
- ABRAXAS2 (abraxas 2, BRISC complex subunit)
- ADCY2 (adenylate cyclase 2)
- AHCYL2 (adenosylhomocysteinase like 2)
- AK2 (adenylate kinase 2)
- AKR1B1 (aldo-keto reductase family 1 member B)
- ALOX5AP (arachidonate 5-lipoxygenase activating protein)
- ANP32A (acidic nuclear phosphoprotein 32 family member A)
- AOC2 (amine oxidase copper containing 2)
- AP2S1 (adaptor related protein complex 2 subunit sigma 1)
- APOE (apolipoprotein E)
- AQP1 (aquaporin 1 (Colton blood group))
- ARHGAP26 (Rho GTPase activating protein 26)
- ARHGAP33 (Rho GTPase activating protein 33)
- ARHGAP35 (Rho GTPase activating protein 35)
- ARID5B (AT-rich interaction domain 5B)
- ART1 (ADP-ribosyltransferase 1)
- ASB4 (ankyrin repeat and SOCS box containing 4)
- ASGR1 (asialoglycoprotein receptor 1)
- ATP2B2 (ATPase plasma membrane Ca2+ transporting 2)
- ATP2B3 (ATPase plasma membrane Ca2+ transporting 3)
- AURKA (aurora kinase A)
- BAIAP2 (BAR/IMD domain containing adaptor protein 2)
- BAP1 (BRCA1 associated deubiquitinase 1)
- BAZ2A (bromodomain adjacent to zinc finger domain 2A)
- BCLAF1 (BCL2 associated transcription factor 1)
- BFSP2 (beaded filament structural protein 2)
- BMP15 (bone morphogenetic protein 15)
- BNIP3L (BCL2 interacting protein 3 like)
- BTN2A2 (butyrophilin subfamily 2 member A2)
- C11orf71 (chromosome 11 open reading frame 71)
- C6orf62 (chromosome 6 open reading frame 62)
- CACNA1C (calcium voltage-gated channel subunit alpha1 C)
- CACNA1D (calcium voltage-gated channel subunit alpha1 D)
- CACNA1I (calcium voltage-gated channel subunit alpha1 I)
- CALD1 (caldesmon 1)
- CASP10 (caspase 10)
- CAV2 (caveolin 2)
- CCDC59 (coiled-coil domain containing 59)
- CCKBR (cholecystokinin B receptor)
- CCL25 (C-C motif chemokine ligand 25)
- CCN2 (cellular communication network factor 2)
- CCNA1 (cyclin A1)
- CCNA2 (cyclin A2)
- CCND3 (cyclin D3)
- CCR9 (C-C motif chemokine receptor 9)
- CCT8 (chaperonin containing TCP1 subunit 8)
- CD4 (CD4 molecule)
- CD44 (CD44 molecule (IN blood group))
- CDC40 (cell division cycle 40)
- CDC42BPA (CDC42 binding protein kinase alpha)
- CENPF (centromere protein F)
- CERS4 (ceramide synthase 4)
- CHD8 (chromodomain helicase DNA binding protein 8)
- CLIP1 (CAP-Gly domain containing linker protein 1)
- COIL (coilin)
- COPZ2 (coat protein complex I subunit zeta 2)
- CORO1A (coronin 1A)
- CT62 (cancer/testis associated 62)
- CTRL (chymotrypsin like)
- CYP4A11 (cytochrome P450 family 4 subfamily A member 11)
- DBI (diazepam binding inhibitor, acyl-CoA binding protein)
- DDIT4 (DNA damage inducible transcript 4)
- DKK3 (dickkopf Wnt signaling pathway inhibitor 3)
- DNAAF2 (dynein axonemal assembly factor 2)
- DR1 (down-regulator of transcription 1)
- DTNA (dystrobrevin alpha)
- EDEM3 (ER degradation enhancing alpha-mannosidase like protein 3)
- EGFR (epidermal growth factor receptor)
- EHD1 (EH domain containing 1)
- ELAC2 (elaC ribonuclease Z 2)
- EN1 (engrailed homeobox 1)
- ENTREP3 (endosomal transmembrane epsin interactor 3)
- ETF1 (eukaryotic translation termination factor 1)
- FAIM (Fas apoptotic inhibitory molecule)
- FBXL12 (F-box and leucine rich repeat protein 12)
- FBXO21 (F-box protein 21)
- FGF5 (fibroblast growth factor 5)
- FGFR2 (fibroblast growth factor receptor 2)
- FLAD1 (flavin adenine dinucleotide synthetase 1)
- FMO2 (flavin containing dimethylaniline monoxygenase 2)
- FN1 (fibronectin 1)
- FOXC2 (forkhead box C2)
- FOXG1 (forkhead box G1)
- FZD2 (frizzled class receptor 2)
- GABRA4 (gamma-aminobutyric acid type A receptor subunit alpha4)
- GALNS (galactosamine (N-acetyl)-6-sulfatase)
- GCFC2 (GC-rich sequence DNA-binding factor 2)
- GLP1R (glucagon like peptide 1 receptor)
- GLRX (glutaredoxin)
- GLUL (glutamate-ammonia ligase)
- GNAZ (G protein subunit alpha z)
- GOLGB1 (golgin B1)
- GPR107 (G protein-coupled receptor 107)
- GRIK1 (glutamate ionotropic receptor kainate type subunit 1)
- GYPA (glycophorin A (MNS blood group))
- GZMA (granzyme A)
- HAVCR1 (hepatitis A virus cellular receptor 1)
- HEMK1 (HemK methyltransferase 1, mitochondrial release factors N(5)-glutamine)
- HNRNPAB (heterogeneous nuclear ribonucleoprotein A/B)
- HOMER2 (homer scaffold protein 2)
- HSF1 (heat shock transcription factor 1)
- HSPA13 (heat shock protein family A (Hsp70) member 13)
- HTR5A (5-hydroxytryptamine receptor 5A)
- HYMAI (hydatidiform mole associated and imprinted)
- ICAM3 (intercellular adhesion molecule 3)
- IFNA2 (interferon alpha 2)
- ITFG2 (integrin alpha FG-GAP repeat containing 2)
- JPT2 (Jupiter microtubule associated homolog 2)
- KDM4A (lysine demethylase 4A)
- L1CAM (L1 cell adhesion molecule)
- LAMB4 (laminin subunit beta 4)
- LAP3 (leucine aminopeptidase 3)
- LINC00588 (long independently transcribed non-coding RNA 588)
- LPGAT1 (lysophosphatidylglycerol acyltransferase 1)
- LSM14A (LSM14A mRNA processing body assembly factor)
- NABP1 (nucleic acid binding protein 1)
- NPM1 (nucleophosmin 1)
- NR0B1 (nuclear receptor subfamily 0 group B member 1)
- NR0B2 (nuclear receptor subfamily 0 group B member 2)
- NR2E3 (nuclear receptor subfamily 2 group E member 3)
- OR10J1 (olfactory receptor family 10 subfamily J member 1)
- OXSR1 (oxidative stress responsive kinase 1)
- PAGR1 (PAXIP1 associated glutamate rich protein 1)
- PATJ (PATJ crumbs cell polarity complex component)
- PKP3 (plakophilin 3)
- PLPBP (pyridoxal phosphate binding protein)
- PRCP (prolylcarboxypeptidase)
- PTPN6 (protein tyrosine phosphatase non-receptor type 6)
- PUDP (pseudouridine 5'-phosphatase)
- PVALB (parvalbumin)
- PVR (PVR cell adhesion molecule)
- PWP1 (PWP1 homolog, endonuclein)
- REEP5 (receptor accessory protein 5)
- REG1CP (regenerating family member 1 gamma, pseudogene)
- SH3BP5 (SH3 domain binding protein 5)
- SHB (SH2 domain containing adaptor protein B)
- SMNDC1 (survival motor neuron domain containing 1)
- SORBS3 (sorbin and SH3 domain containing 3)
- SPAG7 (sperm associated antigen 7)
- SYK (spleen associated tyrosine kinase)
- TIMM9 (translocase of inner mitochondrial membrane 9)
- TNK2 (tyrosine kinase non receptor 2)
- TRIM13 (tripartite motif containing 13)
- TRMT13 (tRNA methyltransferase 13)
- TUBB6 (tubulin beta 6 class V)
- UBE2C (ubiquitin conjugating enzyme E2 C)
- UBQLN2 (ubiquilin 2)
- UTP14A (UTP14A small subunit processome component)
- WWOX (WW domain containing oxidoreductase)

Down-regulated or lower (83):
FLJ20712, UCP3, FFAR2, ZC2HC1C, ALDOB, DCAF11, TPI1, EEF1A1, HTR3A, EGR1, ADARB1, HGF, MYDGF, COL10A1, HOOK1, CYP3A43, ELP3, ALMS1, HSPH1, CRISP3, SLITRK2, TOR1A, ZKSCAN5, TM2D3, GRIN1,
CD68, RETREG2, ATP2C1, ATP2B1, CD81, CDH4, CD300A, CD163, ACTL7A, IGHM, OXCT1, CTSB, ZNF586, NT5DC2, CBLB, FAM50A, LPAR2, AURKA, ARFIP2, FRMPD4, RAI14, ITGA8, EBNA1BP2, AGK, BTN3A1,
DEFB1, ETFB, LYST, PRUNE1, PDHX, C2CD2L, CDT1, CCDC25, ATP5MJ, TSPAN6, ATG2A, GFI1B, B4GALT7, COIL, DNAJC9, DAXX, NUP62, DTX2, ATF7IP, TMEM38B, ANK1, CLOCK, CRYBB1, CDH18, MELK,
JUN, ATXN1, ABHD5, HSPB1, TRAPPC3, ANKRD12, VAT1, EGFR
